Organism: Homo sapiens
Source: Harmonizome dataset Carcinogenome Chemical Perturbation Carcinogenicity Signatures
Set type: small molecule perturbation
Association: gene-small molecule perturbation associations by differential expression of gene following small molecule perturbation
Measurement: gene expression by L1000 assay

Increased expression (14):
- MELK (maternal embryonic leucine zipper kinase)
- BAX (BCL2 associated X, apoptosis regulator)
- ACAA1 (acetyl-CoA acyltransferase 1)
- CADM1 (cell adhesion molecule 1)
- ABCB6 (ATP binding cassette subfamily B member 6 (LAN blood group))
- DCUN1D4 (defective in cullin neddylation 1 domain containing 4)
- S100A4 (S100 calcium binding protein A4)
- MCUR1 (mitochondrial calcium uniporter regulator 1)
- TRAM2 (translocation associated membrane protein 2)
- STK10 (serine/threonine kinase 10)
- EIF1AY (eukaryotic translation initiation factor 1A Y-linked)
- KDM5D (lysine demethylase 5D)
- SRC (SRC proto-oncogene, non-receptor tyrosine kinase)
- CGRRF1 (cell growth regulator with ring finger domain 1)

Decreased expression (11):
HOXA5 PARP2 CDC25B CD81 CREG1 DNTTIP2 NPDC1 CDKN2A ZNF318 MAPKAPK3 NRIP1

Gene list: CRCGN015_MCF10A.WT.HP_24H:D04
fm550 perturbation at 24 h in MCF10A.WT.HP (Carcinogenome)
